Set: Comparison Level Different Tissues GSE81842 2
Species: Mus musculus
Database: Enrichr library RNAseq Automatic GEO Signatures Mouse
Study: GSE81842
Set type: genes differentially expressed between conditions of a GEO RNA-seq study

Up-regulated or higher (250):
Cd80, Ak2, Pdlim5, Pi16, Trem1, Dok3, Slc49a3, Lmna, Jup, Iqsec1, Tent5a, Cd36, Crip2, Vmn2r26, Nabp1, Card19, S100a11, Pag1, Gzmb, Nlrp4f, Rhoc, Plin2, Rara, Nepn, RP23-145I16.3,
Klf10, Gdi1, Plxdc2, Lipa, Fxyd5, Mvp, Myadm, Ecm1, Stk40, Atg9a, Cd244a, Pilrb2, Cd300lf, AIM1, Slc2a6, Rhoa, Cd33, Ms4a8a, Sirt2, Fcgr3, Arhgef3, Kcnip2, Vim, Sat1, Atp1a1,
Osbpl9, Trim38, Pira2-ps1, AB124611, Rgs14, Arhgef1, Ssh3, S100a4, Cd14, Calm1, L1cam, Itgam, Nfe2, Klf3, Anxa2, Phtf2, Inpp4a, Diaph1, Alox5ap, Fry, Pira13, Cmip, Suox, Anxa11, Aifm2,
Pirb, Capn2, Stk10, Abcc5, Slc16a3, Ctsd, Capzb, Atg7, Gabarap, Hmox1, Msn, Gm10693, Naip5, Sgk1, Gsn, Trpv2, Pygl, Samhd1, Rarg, Pira2, Slc25a38, Klf2, F7, Pstpip2, Cyfip1,
Lilrb4a, Tubb6, Tmem43, Nupr1, Lilra6, Tcp11l2, Dnase1l1, St7, Tet2, Itgb4, Rap1gap2, Dennd4a, Rfx2, Casp4, Adgre1, Ccl9, Nptn, Ncf1, Sppl2a, Iqgap1, Krt80, Ppp1r12a, Gm15931, Ube2r2, Anxa8,
Add3, Slc52a3, Tlr2, Cytip, Fcer1g, Vcl, Cd84, Rassf5, C5ar1, Dpep2, Pttg1ip, Arf2, Carhsp1, Crip1, Qrfprl, Capg, Grina, Ccl6, Btg1, Stk17b, Ptgir, Pdlim1, Prr13, Lcp2, Gas7,
AI467606, Rhof, Naip2, Septin11, Rnf115, Cyp4f18, Eya1, Myo1g, Vsir, Tmem51, Adora2b, Plaur, Adipor1, Fam234a, Hacd4, Atp2b1, Snap23, C3ar1, Ccdc88c, Mospd2, Glipr2, Bhlhe40, Degs1, Fkbp5, Anxa4,
Akap13, S100a6, Hba-a1, St3gal1, Plec, Cd274, Slc38a12, Tppp3, Arhgef10l, Rit1, Rap1b, Lrrfip1, Pdlim7, Serpinb11, Pira1, Plek, Atp6v1e1, Ftl1, Fyb1, Ubp1, Pmp22, GM14548, Dusp3, Syk, Atp6v0d1,
Clec4e, Nhsl2, Serpinb6a, Mocos, Abcb1a, Apobr, Metrnl, Anxa1, Ankrd44, Stk24, Ptafr, Ypel5, Rasgrp4, Upp1, Dhrs1, Usp32, Tsc22d3, Atp6ap1, Ldlr, Tbxas1, Cma1, Mall, Adgre5, Ftl1-ps1, Cd9,
Lgals3, Hbb-bt, Hc, Abtb1, Ncf2, Cdkn1a, Cast, Mgst3, Sgms1, Ezr, Nfil3, Litaf, Dgka, Sfxn3, Tyrobp, Rnase6, Anxa5, Eps8, Fmnl1, Vasp, Dok2, S100a10, Ggh, Ahnak, Fosl2

Down-regulated or lower (250):
Pum3, Umps, Cdca7, Pbk, Chek1, Incenp, Shmt2, Cks1b, Ckap2l, Kif20b, Ccr9, Nasp, Rrm1, Cip2a, Ifrd2, Paics, Sox4, Top2a, Rab17, Ndc80, Hat1, Kif2c, Stip1, Ect2, Spns3,
Hspd1, Rbm44, Igkv4-57, Smc2, Cdca5, Ctse, Cox6a2, Nusap1, Arhgap19, Kif20a, Nudcd1, Rpa1, BC035044, Zfp422, Nup43, Rad51, Rfc3, Aarsd1, Asf1b, Iglv1, Hmgn2, Gcg, Fignl1, Cdca8, Rcc1,
Ighv11-2, Impdh2, Idh3a, Spc25, Ighg2c, Hvcn1, Tbl3, Iglc3, Cxcr4, Brip1, Nucleolin, Syce2, Nsl1, Mpo, Melk, Birc5, Utp4, Suv39h1, Serpinf1, Pclaf, Nup93, Pfas, Cenpe, Kars1, Sinhcaf,
Haus1, Rpp14, Cd4, Apol7c, Cenpi, Ddx39a, Iars1, Gm15387, Ran, Ighv7-3, Nup37, Il12a, Mettl16, Apex1, Ighm, Cbx5, Bex6, Ncapd2, Rtn4rl1, Ccnb1, Jpt2, Ifi205, Prc1, Pmf1, Gart,
Bub1, Spc24, Dek, Gemin6, Nrn1, Selenoh, Ighg1, Tacc3, Phgdh, Exosc8, Rad54l, Ms4a3, Mn1, Kif15, Gpn1, Cdca7l, Igkv1-110, Ly6d, Prmt7, Mcm3, Gins1, Ruvbl1, Npm1, Mrps27, Gpr171,
Cse1l, Tpx2, Mpl, Ighv10-3, Elane, Tuba1b, Timeless, Ptma, Cd3g, Ighv5-4, Yars1, Bub1b, Rad51ap1, Cacnb3, Pimreg, 9030619P08Rik, Dnase1l3, Ppil1, Clspn, Ruvbl2, Cd27, Tubb5, Hjurp, As3mt, Dck,
Igkv15-103, Prim1, Tcf19, Lig1, Nuf2, Aurkb, Haus5, Mettl1, Srsf7, Bzw2, Nolc1, Sephs1, Ppat, Uhrf1, Spag5, Ighv1-62-2, Rbbp7, Pxylp1, Lbp, Ccne2, Tipin, Ighv7-4, Ube2c, Smyd5, Cdc25c,
Grwd1, Mcm10, Mcm7, Igha, Tfdp1, Ubash3a, Stmn1, Siglech, Rpa2, Set, Nup107, Depdc1a, Kyat3, Ncapg, Ctr9, Jchain, Gpx7, Ighv7-1, Fen1, Ilf3, Shmt1, Psmc3ip, Klhl23, Shcbp1, Ighv1-18,
Rfwd3, Gatm, Pck2, Trap1, Cdk4, Kif23, Hmgb2, Ercc6l, Alg8, Klrk1, Rfc4, Rrm2, Sgo1, Rangap1, Aurka, Cdk1, Prtn3, Afap1l1, Ssrp1, Igkc, Fancd2, Macroh2a1, Pola1, Pa2g4, Ccnf,
Utp15, Kif11, Mad2l1, Gcat, Gmnn, Kmo, Nmral1, Dntt, Exo1, Tubg1, Ctla4, Nop2, Gria3, Mcm5, Ighv1-69, Dynlt5, Skp2, Eme1, Cdca3, Mif, Tdp1, Fh1, Ncs1, Cdc45, Tk1
